BRD-K23922020_Arecaidine propargyl ester tosylate_HA1E_24.0_h_10.0_um
Homo sapiens, Harmonizome dataset LINCS L1000 CMAP Signatures of Differentially Expressed Genes for Small Molecules

Set type: small molecule perturbation
Association: gene-small molecule associations by differential expression of gene following small molecule perturbation
Measurement: gene expression by L1000 assay

Increased expression (36):
- 1060P11.3
- ARHGAP29 (Rho GTPase activating protein 29)
- CAMSAP2 (calmodulin regulated spectrin associated protein family member 2)
- COG7 (component of oligomeric golgi complex 7)
- COL4A5 (collagen type IV alpha 5 chain)
- CTNND1 (catenin delta 1)
- CX3CR1 (C-X3-C motif chemokine receptor 1)
- DEPTOR (DEP domain containing MTOR interacting protein)
- EIF5A (eukaryotic translation initiation factor 5A)
- EXT1 (exostosin glycosyltransferase 1)
- FABP4 (fatty acid binding protein 4)
- FCER1A (Fc epsilon receptor Ia)
- HBB (hemoglobin subunit beta)
- IFNAR1 (interferon alpha and beta receptor subunit 1)
- IPO13 (importin 13)
- ISOC1 (isochorismatase domain containing 1)
- ITGA4 (integrin subunit alpha 4)
- LDOC1 (LDOC1 regulator of NFKB signaling)
- LOC100505650
- NELL2 (neural EGFL like 2)
- NIBAN1 (niban apoptosis regulator 1)
- NPIPB3 (nuclear pore complex interacting protein family member B3)
- NT5E (5'-nucleotidase ecto)
- PIK3CA (phosphatidylinositol-4,5-bisphosphate 3-kinase catalytic subunit alpha)
- PLA2G4A (phospholipase A2 group IVA)
- RNASE2 (ribonuclease A family member 2)
- RNASE6 (ribonuclease A family member 6)
- SERPINB2 (serpin family B member 2)
- SOX11 (SRY-box transcription factor 11)
- SRPX (sushi repeat containing protein X-linked)
- TMEM158 (transmembrane protein 158)
- TNFRSF21 (TNF receptor superfamily member 21)
- TPSAB1 (tryptase alpha/beta 1)
- TPSB2 (tryptase beta 2)
- ZNF274 (zinc finger protein 274)
- ZNF652 (zinc finger protein 652)

Decreased expression (51):
ACSL5, ADCY3, AGT, BGN, BST2, CEACAM6, CFH, CPS1, CXCL5, CXCL8, CYBA, DCXR, DKK1, EPHA3, F3, FA2H, G0S2, GMDS, GPX2, GRWD1, HPRT1, IL1R2, INHBA, KLF6, KRT17,
LGALS3BP, LMCD1, LMO2, LPL, MCUR1, NEFL, NFIB, PTGDS, RARRES2, RFC2, RPA3, RPS11, RRAGD, S100A2, SCD, SFN, SIK1, SLC4A4, SNX7, SPINK1, SYNE1, TBX2, THY1, TMEM47, TSPAN8,
UCHL1
